# SA-1017940

Organism: Homo sapiens
Source: Enrichr library LINCS L1000 Chem Pert Consensus Sigs
Set type: genes differentially expressed after treatment with a drug or compound
Resource: https://maayanlab.cloud/sigcom-lincs/#/Download

Up-regulated or higher (248):
SERPINA3, IL1RN, CTSB, TM4SF1, GPX2, RBP1, KRT7, COL5A2, PTK7, KMO, MMD, SULT1C2, HEBP1, UBE2L6, CYB5A, SYT1, IRS1, ATP2B4, PHF20, AXL, NEDD9, RGCC, GPX3, NIPSNAP1, SRC,
SEMA3A, CDK14, NCF2, NUPR1, STEAP1, DNAJC12, CSGALNACT2, STON1, LMO3, ARPC5, FADS2, ALCAM, IFIT1, VNN1, SERPINB1, ACOT9, OPN3, SNX10, FSTL1, TBX3, TFPI2, PLOD2, FBLN1, AKR1B10, INPP4B,
HSPB8, TNFAIP3, PRKAR2B, SLC16A4, CLDN4, CFI, ADD3, TPM2, AOX1, HILPDA, PTGS2, SH3BGRL, TMSB15A, PNMA2, RGS10, RBP4, IER3, IL1RAP, PYGL, KHDRBS3, TRIOBP, RNF128, DDX60, BIRC3, ATP1A1,
TMEM14A, MET, PCP4, LIMA1, TNFAIP8, RIN2, CORO1C, SYT17, RNF167, SAT1, VAT1, AREG, LGALS2, CDC42EP3, CHRDL1, SCD, BEX1, PLS1, PRDX1, RIPK4, GDF15, SEMA3C, PLCB1, TRIM16, NDRG1,
CHI3L1, PPP3CB, FXYD2, PAK1, CNN1, PLN, AKAP12, CCNI, RDH11, PAN2, CXCL1, ABHD2, ATF3, APLP2, VCAN, CDH1, RTN3, AOPEP, NR0B1, RGS2, CCNA1, CAV2, ARHGEF3, APOLD1, HDAC9,
MYRF, TIMP3, ADGRG6, DUSP6, PKIG, ADA, DSTN, CHST15, FKBP1B, PBX1, HPGD, FN1, NUDT11, MRPS16, CHMP5, GSTM3, AGR2, ACTG2, ADH5, GLRX, UCHL1, TSC22D1, DPYSL2, LXN, F2R,
CCNG2, IGFBP3, EPS8, SPARC, METRN, CARHSP1, CAV1, TAGLN2, LIF, GBP1, DUSP1, ELF3, GPRC5A, EIF5A, GEM, CRYBG1, ALDH3A2, FHL1, EREG, SPINK2, GLIPR1, LAMB1, AMIGO2, ABCD3, AHR,
SERPINE2, NPTN, EMP1, AP1S2, NMB, PLAT, LGALS3BP, AKR1C3, AZGP1, AOC1, G0S2, CSRP1, TMEM100, MYO1B, TGM2, CAMK2N1, CCL20, S100A10, FILIP1L, ARHGAP29, RARRES1, CDC42, GJA1, FBP1, NT5E,
CD52, NRP1, MGST2, TUBA1A, LGALS1, RAMP1, RRAS, LDB2, BASP1, CTSH, CD83, MARCKS, DDIT4, DHRS3, MINDY1, SPINT2, LTA4H, IFI6, NR2F1, PPP1R3C, CHMP4A, CA12, RPA3, DES, FABP4,
CES1, PALLD, ADAM9, OAS1, NRIP3, HMGN4, ELOVL5, CLEC2B, SLC1A1, SERPINB9, MYOF, MMP7, LHFPL6, PLA2G2A, IGSF3, FLNB, ADAMTS1, CSTA, EHBP1, ZNF277, MSMO1, TSPAN13, ABCC3

Down-regulated or lower (247):
ADAT1, ADRM1, AGO2, AIM2, AMPD1, ANKRD11, ANO1, AQP8, ARPC5L, ASNS, ASS1, ATF5, ATMIN, ATP5F1D, AVEN, AXIN1, BAG5, BMP2, BMP6, BOP1, BRD4, BTBD18, C1QB, C1S, CALML3,
CALML5, CARM1, CBR3, CCDC86, CCN3, CCNE1, CD8A, CDC20, CDC25A, CDCA4, CDK12, CENPN, CENPT, CFH, CHAC1, CHD7, CHMP6, CIZ1, CLCA4, CLDN8, CLN3, CLU, CNOT4, COL18A1, COPS7A,
CRISP3, CRTC3, CSF2RB, CTSA, CXCL12, CXCL9, CYC1, CYREN, CYTIP, DCLRE1C, DCP1A, DDX11, DDX21, DDX39A, DEFA4, DGCR8, DHDDS, DHTKD1, DICER1, DKC1, DLK1, DMD, DNAJC2, DOLK, DPH2,
DPP8, DUS1L, ECPAS, ELANE, ENDOG, EXOSC4, FAM193A, FAM222B, FAM86B1, FKBP11, FOXM1, FTSJ3, GABPB1, GNA11, GNAS, GOLGA8A, GPM6B, GPR171, GPRC5D, GRWD1, GYG1, GZMB, HGS, HMG20B, HMOX1,
HSP90AA1, HSPA14, HSPA1A, HSPA9, IFRD2, IKZF1, IL1R2, IL6R, IRF4, JADE2, JCHAIN, JMJD6, KAT6B, KATNB1, KCNJ2, KEAP1, KIT, KLF13, KPNA6, KRT14, KRT5, KRT6A, LANCL2, LAP3, LARP1,
LEFTY1, LSG1, LTF, LYPD3, MAEA, MAFG, MAGEA1, MAGEA12, MAGEA3, MAGEA4, MAGEA6, MAP1LC3B, MCM2, MCM5, MERTK, MINK1, MKNK2, MLXIP, MRPS2, MRPS30, MS4A12, MUC16, MUC5B, MYBPC1, NCLN,
NFATC3, NOP2, NTRK2, NUFIP1, NUP214, OXTR, PABPC4, PARP2, PARVB, PDGFD, PERP, PIM2, PLA2G15, PLK1, PLTP, PLXND1, POLE, POLR2I, POLR3E, POU2AF1, PPDPF, PPIF, PPOX, PPP1R13B, PPP1R16B,
PRDX2, PRKAR2A, PRKD2, PRR4, PRR5, PSAT1, PSMD11, PTPRZ1, PUF60, PUS7, PWWP3A, PXMP2, PYROXD1, RABEP2, RBM4, RPP38, RREB1, RUNX3, S100A12, SCAMP4, SCGB1D2, SCGB2A1, SCGB2A2, SEC16A, SETBP1,
SETD6, SF3A2, SLC12A2, SLC2A4RG, SLC35D1, SLC61A1, SLF2, SMAD1, SNAPC4, SNX4, SOSTDC1, SPINK5, SRM, SRPRA, SRPRB, STATH, STXBP2, SUV39H1, TCP1, TIMM22, TMEM231, TNFRSF17, TOR3A, TP63, TPM4,
TRIM29, TTLL12, TUBB4B, TXNL4B, UBAC1, UBE2E3, UBR7, UCKL1, UPF2, XAB2, YTHDF1, ZBED1, ZBTB16, ZCCHC14, ZIC1, ZNF14, ZNF232, ZNF512B, ZNF573, ZNF586, ZNF91, ZNF93
